Organism: Homo sapiens
Source: Harmonizome dataset CM4AI KOLF21J CRISPRi Gene Perturbation Atlas
Set type: gene perturbation
Association: gene-gene perturbation associations by differential expression of gene A following perturbation of gene B
Measurement: gene expression by RNA-seq

Increased expression (261):
GOLGA6L4, UROC1, HMX1, LRIT3, SCIMP, SERTM1, SH3TC1, ZAN, HRG, SLPI, CBLN3, CLEC14A, SPINK13, OR51B5, HBZ, MMP20, TAS2R19, GRIN2C, MYO1A, GALR3, CD3E, CCR4, GHRH, PRG4, PADI1,
CYP3A43, DLK1, TMEM156, SYT15, KCNJ9, DUOXA1, ABCB11, GPRC5A, BANF2, APOA5, NRGN, CACNG3, OOSP1, C5orf46, IL17B, CDC14C, CLNK, PPY, SCGN, PKP1, CYB561D1, SIX6, SSTR1, SIX2, TBX15,
TPBGL, TAS2R5, PCDHB1, CRB1, CCDC116, TRH, ROBO4, UCN, KNG1, ENPP6, CELF3, NANOS2, NXPH3, GJB3, CSTL1, KCNJ5, FAM221B, TRAT1, FAM153A, PTGER4, OR2A1, RLBP1, RGPD3, KIF2B, OTUD6A,
SLC9C2, ARSF, PAX8, PAX9, FAM90A1, P2RY8, RSPO3, ASPA, SHCBP1L, SLC22A16, GAPDHS, MAP3K19, PCDHGA9, SERPINA5, CPHXL2, VWA7, CDK20, KISS1, ZCCHC12, LRRK2, S100A5, ALOXE3, HUS1B, UGT2B17, ADAM2,
ROPN1B, GBP1, CD52, CPA4, CPA2, CLEC4M, GJC2, C8orf89, CTSE, PGR, MOS, GSC2, SPEM3, MGP, EPCIP, CXorf58, PENK, B4GALNT1, GSTA1, SMIM38, NSG2, DIPK2B, CCDC190, CFAP61, ITGB2,
CLEC20A, MYMK, DRC5, ZNF705A, CYBB, CEACAM8, KRT13, FIMP1, MBOAT4, IL10RA, PDCL2, POTEI, OR13A1, DNAJC22, MYPN, LRRC74A, RERGL, KCNJ15, VTCN1, PSORS1C1, TBX10, FAM25G, ARMCX5-GPRASP2, TMEM132E, KCNK3,
BTNL2, DUOX2, SERPINB10, MYH2, CERKL, EXTL1, TRPC7, LCN1, ADGRG7, CMA1, PLN, KCNK4, TAS2R50, C11orf97, MYH3, NPR2, PLEKHA2, TMIGD1, NBPF8, TRMU, POLR3F, GAGE10, PGM1, FKBP9, MTHFR,
SELENOF, MDGA1, POM121L2, KCNC3, PTPN21, DRG2, PRPF40A, ZNF469, P4HA1, COG6, OTULINL, RSBN1L, NT5C3B, CYRIB, PCDHA1, RPUSD2, DERL3, SLC61A1, DNER, TOR1B, SQOR, TMEM67, LIPT1, PBX3, HSPG2,
GP1BA, OR2F1, EXOSC5, C5AR1, C9orf43, PROM2, CEND1, EGFLAM, CAND1, CLPX, LOXL1, ATE1, ZFR, FBXL16, ADCY6, ADGRG2, YY1AP1, PPP2R2D, HEATR3, DDHD1, USP20, ANP32B, C2CD2, CPT1B, ODF2L,
KCNMB4, SLC17A6, MYNN, CDC26, ITGB1, SELENOO, UNC13B, RAB3C, NUP153, RAF1, SLC31A2, KIAA1958, NOMO3, ARL5A, POR, CMSS1, KIFAP3, CSF1, GALNT16, CDX4, PRIM2, CCDC138, OAZ2, STK11, AGBL1,
PRKRIP1, BCORL1, MAN2A2, CCNI, ZRSR2, SMAD1, KYAT3, C1RL, RINL, BEND3, BUB1B-PAK6

Decreased expression (157):
PLSCR2, ELMOD1, IRAG1, TNFAIP6, KARS1, PRB3, H2AC4, IFI27L2, WDR35, ALOX15B, MINAR2, OR10A2, DKK2, TEX46, IQCN, CHAD, AMER2, SLCO1C1, LRRC61, PTPRC, MAG, SP140, SCN7A, C19orf67, TAL2,
SUSD2, CA4, SLC22A1, GSG1, PCDHB11, CFAP126, GFY, ERICH6B, ATP10B, CDH10, IL21R, HLA-G, RIPPLY2, IRS2, MMD2, TMEM187, FAT2, PTPN18, ZC3H10, SPDL1, ZNF607, MAP4K5, SLC7A6OS, SYT3, B9D2,
RPS2, DNAH14, RIPOR1, CNIH2, SNF8, LINC02560, FBLN5, ZNF585A, SH3GL2, FRAT2, GPC4, BRCA2, SLC9B2, USP33, PCP4, CBLL1, PAGR1, TBC1D31, NOXRED1, IPPK, RAB26, NEK10, CRIPTO3, NDUFB8, AGPAT1,
PSORS1C2, AKAP3, MINDY1, H4C5, CFL1, AHCTF1, NOSIP, FAM120AOS, GPSM3, PPIE, NFATC2, ESRRA, TSPAN5, NPIPB12, B3GNT2, PGAP2, SYN1, CST6, RPL38, PAK3, MYRF, LINC02798, MED15, TSC2, SSC5D,
ARHGAP9, FAM161A, SAXO4, TMIE, PRSS51, HMGA1, TRPT1, FBXO2, TNKS2, FOXN2, ASF1B, TMEM250, SPMIP2, RHOD, RBPMS2, TIMM44, GLB1L, KLRG1, DUSP2, FRMD8, WDR59, BBS4, FAM131A, UBE2Q1, C1QTNF4,
THUMPD1, GAPDH, MAPKAP1, LTB4R, KCNC1, ZNF610, PLPP5, CDK5, SORCS2, ARHGAP31, ITPA, MAP3K4-AS1, GRM3, MTMR4, KCNH4, CLDN18, CXCL17, SNPH, ADAMTSL2, GIT1, TBL1XR1, EPC1, SCX, OGFRL1, MAP3K15,
CRABP1, FAM43A, SOX21, WDR82, SNRPN, LAG3, STAM

Gene list: TOX4
TOX high mobility group box family member 4.  (NCBI Entrez Gene Database, 9878)
